Gene list: BRD-U44618005_-666_MCF7_6.0_h_10.0_um
Species: Homo sapiens
Database: Harmonizome dataset LINCS L1000 CMAP Signatures of Differentially Expressed Genes for Small Molecules
Set type: small molecule perturbation
Association: gene-small molecule associations by differential expression of gene following small molecule perturbation
Measurement: gene expression by L1000 assay

Increased expression (45):
- 1060P11.3
- ANKRD10 (ankyrin repeat domain 10)
- ARL4C (ARF like GTPase 4C)
- ASS1 (argininosuccinate synthase 1)
- CD24 (CD24 molecule)
- CDK19 (cyclin dependent kinase 19)
- CHMP1B (charged multivesicular body protein 1B)
- CST3 (cystatin C)
- CXCR4 (C-X-C motif chemokine receptor 4)
- CYP51A1 (cytochrome P450 family 51 subfamily A member 1)
- DUSP4 (dual specificity phosphatase 4)
- ERBB2 (erb-b2 receptor tyrosine kinase 2)
- FABP7 (fatty acid binding protein 7)
- FADS2 (fatty acid desaturase 2)
- FAM117A (family with sequence similarity 117 member A)
- FGFBP1 (fibroblast growth factor binding protein 1)
- GLUL (glutamate-ammonia ligase)
- GREM1 (gremlin 1, DAN family BMP antagonist)
- GULP1 (GULP PTB domain containing engulfment adaptor 1)
- H1-2 (H1.2 linker histone, cluster member)
- H2AC6 (H2A clustered histone 6)
- H2BC5 (H2B clustered histone 5)
- H2BC9 (H2B clustered histone 9)
- HMGCS1 (3-hydroxy-3-methylglutaryl-CoA synthase 1)
- HOXA5 (homeobox A5)
- IDI1 (isopentenyl-diphosphate delta isomerase 1)
- IER3 (immediate early response 3)
- IGL (immunoglobulin lambda locus)
- INSIG1 (insulin induced gene 1)
- IRS2 (insulin receptor substrate 2)
- MAPKAPK5 (MAPK activated protein kinase 5)
- MEIS1 (Meis homeobox 1)
- MOXD1 (monooxygenase DBH like 1)
- MSMO1 (methylsterol monooxygenase 1)
- PDIA3 (protein disulfide isomerase family A member 3)
- PHYH (phytanoyl-CoA 2-hydroxylase)
- RAP1GAP (RAP1 GTPase activating protein)
- RNASE1 (ribonuclease A family member 1, pancreatic)
- S100A8 (S100 calcium binding protein A8)
- SGK1 (serum/glucocorticoid regulated kinase 1)
- SH3BP5 (SH3 domain binding protein 5)
- SQLE (squalene epoxidase)
- ST6GALNAC5 (ST6 N-acetylgalactosaminide alpha-2,6-sialyltransferase 5)
- TSC22D3 (TSC22 domain family member 3)
- VLDLR (very low density lipoprotein receptor)

Decreased expression (15):
- F2RL1 (F2R like trypsin receptor 1)
- TRA2A (transformer 2 alpha homolog)
- UGDH (UDP-glucose 6-dehydrogenase)
- CCND1 (cyclin D1)
- SMC1A (structural maintenance of chromosomes 1A)
- PTPRO (protein tyrosine phosphatase receptor type O)
- HLA-DPA1 (major histocompatibility complex, class II, DP alpha 1)
- TCF7L2 (transcription factor 7 like 2)
- EGFR (epidermal growth factor receptor)
- PALLD (palladin, cytoskeletal associated protein)
- ADIRF (adipogenesis regulatory factor)
- SMAD3 (SMAD family member 3)
- SLC6A14 (solute carrier family 6 member 14)
- EXOSC4 (exosome component 4)
- FLNB (filamin B)
